Organism: Homo sapiens
Source: Enrichr library LINCS L1000 Chem Pert Consensus Sigs
Set type: genes differentially expressed after treatment with a drug or compound
Resource: https://maayanlab.cloud/sigcom-lincs/#/Download

Up-regulated or higher (243):
A2M, ABHD6, ABL1, ADAMDEC1, ADAMTS1, ADAMTSL3, AHSG, AIM2, AKR1B1, ALDH1A1, ALDH1A3, ALOX5, ANXA1, AP2M1, AP3M2, APOC2, AQP3, ARHGDIB, ARL4A, ASRGL1, ATF5, AXL, BCL11B, BHLHE41, C3,
CAMK2N1, CASP2, CASP8, CAV1, CCDC86, CCL19, CCNB2, CD3D, CD40, CD44, CD53, CD69, CD74, CD96, CDH6, CFI, CLCA4, CLEC7A, CLU, CNPY3, COL4A5, CRISP3, CROT, CSF2RB, CSTA,
CTSC, CX3CL1, CXADR, CXCL8, CYBA, DBF4, DDX24, DHRS11, DKK1, DKK3, DLC1, DPYD, DRC9, DTL, EFHD2, EIF1AY, EPCAM, FABP7, FAM3C, FCGBP, FEZ1, FGFR3, FKBP1B, FOXF1, FRZB,
FXYD5, FYB1, FZD6, GALC, GINS1, GNAS, GOLGA8A, GUCY1A1, GZMA, HDAC9, HEY1, HLA-DMB, HLA-DQA1, HMGA1, HMGN3, HSPH1, IKBKE, IL27RA, IL7, ITGAE, JCHAIN, KAZN, KCTD12, KDM5D, KLK2,
KLRB1, KMO, KRT13, KRT15, KRT18, KRT5, KRT6A, KRT6B, KRT7, LCK, LEF1, LGALS3, LIMCH1, LPAR6, LSM5, LTF, LXN, LY75, LYN, LYPD1, LYZ, MAF, MAN1C1, MANSC1, MCM2,
MCM5, MCM7, MET, MGP, MMP7, MOXD1, MPZL2, MREG, MSMB, MUC16, MXRA5, MXRA7, NAA40, NCALD, NCK1, NDRG2, NEK2, NELL2, NFE2L3, NGRN, NKX3-1, NNMT, NPY, OLFM4, PADI2,
PARP2, PDE1A, PERP, PHLDA1, PI3, PKIG, PKP1, PLAAT4, PLAC8, PLBD1, PLXNA2, POLE3, POU2AF1, PPFIBP2, PPL, PRSS21, PSMB8, PSMB9, PTCH1, PTDSS1, PTGS2, PTPRN2, PUF60, PVALB, RARRES1,
RBP1, RCAN2, RELN, RGS1, RGS2, RGS4, RPIA, RTN1, S100A10, S100A2, S100A8, S100B, SALL1, SAMSN1, SCD5, SCGB1A1, SERPINA1, SERPINB9, SHQ1, SLC20A1, SLC25A14, SLC4A4, SLCO1B3, SMYD2, SNAP25,
SNX13, SOAT1, SOCS2, SOSTDC1, SOX9, SPA17, SPOCK2, SPRY4, ST6GAL1, STEAP3, STK17A, STK39, STMN1, SYNM, TACSTD2, TCIM, TF, TFPI2, TFRC, TGFA, TIAM1, TLR4, TM4SF1, TMC5, TMX4,
TNC, TNFRSF11B, TOR3A, TP63, TRAT1, TRIB2, TRIM22, TRIM29, TSPYL5, UBE2E3, UBE2J1, UBR7, UTP18, VSNL1, WEE1, ZNF544, ZSCAN18, ZWINT

Down-regulated or lower (242):
ACADVL ACSL1 ADCY9 ADIPOQ AHCYL1 AKR7A3 ANKRD10 ANXA6 APOD AREG ARF4 ARRB2 ASCL1 ATF3 ATF4 ATP6V1D AURKB AVPI1 BAALC BASP1 BCKDK BIN1 BLVRB BTG1 CA12
CADM1 CALCOCO2 CAMLG CANX CBS CBX4 CCN2 CCN4 CCN5 CCNC CCNG2 CDC25B CDKN1A CDKN1B CITED2 CLDN3 CLIC4 CNPY2 COL10A1 COL11A1 COL5A2 COMP COPA CPS1 CRABP2
CRK CST1 CTSK CXCL3 DAPK1 DDAH1 DDIT4 DIP2C DNAJB9 DNAJC12 EFNA1 EGR3 EIF4EBP1 EMX2 ENPP1 EPYC ESR1 ETNPPL F13A1 FABP4 FAM114A1 FAM8A1 FAP FBXO2 FSTL3
FZD5 G3BP1 GAB2 GALNT1 GAS1 GATA6 GDPD3 GLA GLUL GM2A GNAI1 GPC4 GPR88 HAX1 HBB HERC5 HERPUD1 HEXB HMOX1 HPGD HPSE HSD17B6 HSPA13 HSPA6 IFI27
IFI44L IFI6 IFIT1 IFIT2 IFIT3 IFNAR1 IGF1 IMPDH2 INHBA INHBB INSR IRF7 IRS2 ISG15 ISG20 ISLR KCNJ15 KDELR3 KLF10 KLF2 KLK5 LDLR LGALS4 LRRC15 MANF
MAP1LC3B MAP7 MAPT MCUR1 MED13L MFAP2 MICU1 MMP11 MN1 MRPS16 MT1E MT1G MT1H MT1HL1 MT1X MTHFD2 MTUS1 MX2 MYB NDEL1 NDUFAF3 NEU1 NPC1 NPR3 NR4A1
NUCB2 NUPR1 NYNRIN OAS1 OAS2 OAS3 OSBPL1A PAN2 PCK2 PCSK1N PCSK6 PDGFRL PELI1 PF4 PLD3 PLEKHM1 PON3 PPA1 PPBP PRDX1 PRSS8 PSAP PSMB4 PTX3 PYCR1
R3HDM2 RAB11FIP1 RABAC1 RABGGTB RAPGEF2 RBP4 RGCC RGS10 RHOB RIDA RPL26 RPRD1A RPS26 RRAGC RSAD2 S100A14 S100P SCD SEC24A SERPINB2 SFRP4 SHMT2 SIK1 SLC16A6 SLC19A2
SLC24A3 SLC2A10 SLC39A14 SLC39A6 SLC3A2 SLC7A11 SNX7 SPAG9 SPINK1 SSR4 STK38L SUGCT SYT1 TENT5A TFF1 TFF3 TMEM158 TMEM208 TNNT1 TOB1 TOB2 TOX3 TSC22D3 TSPAN31 TST
TTC39A TUFT1 TWIST1 TXNRD1 TYMP UBE2B USO1 USP18 VCAN VKORC1 VPS28 WASHC4 WIPI1 XBP1 ZCCHC14 ZFP36 ZNF277

Gene set: NCS-382
